DCTN6
Homo sapiens, Harmonizome dataset CM4AI KOLF21J CRISPRi Gene Perturbation Atlas

dynactin 6. The protein encoded by this gene contains an RGD (Arg-Gly-Asp) motif in the N-terminal region, which confers adhesive properties to macromolecular proteins like fibronectin. It shares a high degree of sequence similarity with the mouse homolog, which has been suggested to play a role in mitochondrial biogenesis. The exact biological function of this gene is not known. [provided by RefSeq, Jul 2008] (NCBI Entrez Gene Database, 10671)

Set type: gene perturbation
Association: gene-gene perturbation associations by differential expression of gene A following perturbation of gene B
Measurement: gene expression by RNA-seq

Increased expression (563):
APH1B, SLC1A1, MTBP, METTL4, ELK3, P3H2, PSKH1, IKBKB, GABARAPL2, P4HA2, ASF1B, EXOC8, INTS3, ATAD3A, CNNM4, KBTBD7, SATB2, EPHA2, LRRC57, SPTY2D1, NMT2, VPS36, A2ML1, MAF, NIPA1,
RHOBTB2, DUSP22, DNAJC25, QSOX1, BANK1, PIGX, DEPTOR, SMAD7, ARID4A, RNF26, LDOC1, TRO, MSANTD4, SLC9A6, DLL3, WDR88, LIG1, E2F2, SUCLG1, TOR1B, TMEM94, ZNF610, CA11, SORBS3, CBY1,
ERLIN2, KCTD10, SLC43A2, PACC1, ZNF239, ZNF780B, GLIPR2, AAR2, NTS, TDRKH, DMD, NRL, CPD, TBC1D14, FGF23, ADAMTSL1, LRRD1, JAG1, HAS2, LIPH, C11orf86, SLC9C1, UNC45A, HAUS3, SLC26A6,
GPR162, NPR1, WDR83, SLC26A11, CYB5R1, JOSD2, SOX9, FOXB1, PIGS, KLHL32, NEFM, NKRF, TMA7, TUBE1, DNAJC4, MAP3K6, SPAG17, PLAUR, MYBL1, RETSAT, PARM1, TACC1, ABCC9, ENPP2, RFXAP,
ZRSR2, TOR1A, COL4A5, NUDT4, ATP6V0E2, CDH7, BMP8A, ATP1B2, DUSP11, LIX1L, ZNF883, LEPR, NHEJ1, MYBPC1, ECEL1, UNC13D, IPCEF1, PDLIM4, SLC30A1, OSBPL7, TRIL, PEX16, MATK, RIOX2, UCP3,
NUDT2, CLPTM1, KREMEN1, TEC, HNRNPA1L2, TFPI2, ZNF461, ELMO3, TANGO2, PTX3, PLCG1, CORO1A, KITLG, ADHFE1, FIGNL1, ADCK2, ZNF800, FBXO5, VAMP4, MOCS1, ADM, RGS7BP, EHD2, MCEE, THAP7,
RCBTB2, TNFSF11, CREBL2, FLYWCH1, SIRT2, LRRC37A, ANKRD29, HPCAL1, KBTBD11, SCAMP5, TNNC2, ADGRG6, PHF13, GPR34, IGFLR1, GM2A, CNEP1R1, YIPF1, ZNF77, BTBD6, FAAH, ACAP1, C6orf47, SP110, TMEM106A,
RAB3C, DGCR6L, TMEM44, MED26, ZNF585B, TMPRSS2, ANO7, ANO2, SLC1A4, STX1B, MOSPD1, MALRD1, BRAT1, COQ8B, H1-1, CMKLR2, H2BC15, UBE2L5, NPIPB2, CFAP90, IQANK1, MARCHF4, FNDC10, DRC3, CCR5AS,
LINC02983, DRC2, KRABD2, TAFA2, SLC66A3, GET3, FDX2, ANTKMT, CRPPA, CCDC32, FAAP24, GUCY1B1, MARCHF2, TMEM35A, GATD3, PRELID3A, TLCD5, C1QTNF12, SLC60A1, CTBS, GUSB, SLC50A1, RAB11FIP5, ARHGAP9, CYB561A3,
MTMR1, HAP1, ZNF571, ZNF576, BCL10, FBXW12, GDF11, MSRB2, STAM, TUBA3D, IL12RB2, RBBP5, PPP2R5D, PXDNL, LRFN3, OAS3, DDX60L, PEX2, TINF2, PTPRE, IFIT1, MAP1LC3A, CACNA1G, PDE12, ZNF25,
RBM4B, RBM45, PPM1J, PPP1R16B, SOCS5, TEX9, ASIC1, CNGA1, SYT17, GPSM3, SH3BP2, FASTKD3, KCND1, PHLDB3, C2CD2, ZNF28, TSPO, MOB3A, PRRT2, CCK, GUCY1A2, CREB3L4, TUBB2B, TIMM21, NYNRIN,
CLDN20, ZNF865, HSF2BP, ABHD14B, SPP1, GPKOW, ZNF548, JAKMIP3, PCYT2, NRK, CDHR3, ZNF786, RHOT2, CACTIN, HSPA1L, ESYT1, ESYT3, EVA1B, TBC1D10B, KLF3, C1orf159, JAK2, COQ5, VARS2, TNFRSF10A,
PROCR, ODF2, EMP2, APBB1, WDR7, PROSER2, KDF1, TBC1D9B, XAB2, FBP1, PRSS3, AQP5, FHAD1, NEK6, EVC2, CAV1, FAAH2, FBXL3, MPZL2, CASS4, DOC2B, ACAA1, FUZ, FAM78B, C11orf68,
APBA3, TMEM101, CCDC159, C11orf98, EBLN2, PIK3IP1, ZNF703, DHX9, RAB40C, PAMR1, SYPL2, CYP2R1, FIGNL2, NSUN5, ATAT1, CALCRL, CEACAM19, KCNN1, ITGA5, RAB6B, ALG2, KLHL14, WDR19, KCTD13, KCTD16,
EFCC1, MOB2, THRA, SLC38A7, CHIC2, TRAIP, SDS, FAM149A, DAGLB, CDC42EP1, AAAS, UPK1A, UPK1B, C19orf12, MPDU1, CCDC172, RIIAD1, SLC17A9, SYT3, SYP, BOK, SHANK1, CNRIP1, MYO15B, KLC4,
KCNV2, ARHGEF37, LRRC17, FAM111A, FAHD2B, CHRNA9, NTF3, WBP1, MRPL17, RNF123, RMDN2, RMDN3, NRIP2, SNCAIP, IGSF6, AP5B1, CHCHD4, HS6ST3, AGAP9, CHST14, MORN4, PLD6, PLD1, DOCK8, DOCK9,
DBR1, DCPS, EPHA7, EPHA4, IL18, DDX56, FXYD2, RHOB, GK, NABP1, SUGP1, SETD7, ZNF569, ZNF563, NPY, CENPO, TEN1, ITIH5, KAT2A, AFP, RARRES1, LETM1, SGIP1, KLHL21, CREB5,
GALNT4, POFUT2, SNX11, NRG2, MS4A12, OTX1, IRX3, TSNARE1, BDNF, GPRIN3, ROGDI, MFAP3L, CDKN1A, TMEM129, SLC35B3, NUDT13, SUSD6, PLK2, DPPA2, AURKAIP1, MROH1, SLC43A1, PTCD1, SP8, FBXL15,
ATP1A3, HMG20A, CHD1L, ZFAND4, CEP126, LMBRD2, CDK16, BFSP2, FAM216A, B3GNT5, CIC, HS3ST3B1, NOS1, LAT2, MAPK10, ABHD6, GPAM, RBKS, ABCD1, MSL3, TLCD1, PICK1, COCH, ZNF530, IGHMBP2,
GXYLT2, MED31, FAM53A, FBLL1, TMX4, C1RL, HSF2, ARL14EP, SEC22A, M6PR, AJAP1, PAQR7, KCTD1, TMEM53, SASS6, KCTD6, MANBAL, ARL10, ANXA3, MMACHC, ATF4, UBXN4, KRABD5, SPRY4, MX2,
OMD, MTMR8, TMEM140, SLC25A14, RTN1, FBXO9, MGST2, SERPINB9, RAB43, ALDH1L1, YBX2, CMBL, MCTP2, SLC25A43, SLC35A5, SEC22B, AGBL5, PRRT1, SLC4A1AP, CPT1C, RRP9, SSH3, ZNF763, AMPD2, PUS10,
STX17, RASGRF2, CNOT11, EIF4EBP2, BTF3L4, PSME3, KHDRBS1, KLF12, TBC1D16, CDC26, SLC38A2, SHROOM3, ROBO2, OAT, GALK2, EIF5, PDIA6, AAK1, NOP16, SMS, EXOC5, PPIP5K2, ATRX, MBIP, TIMM29,
TESK2, TERF2, LASP1, ZFP42, TPST2, DGCR2, HDAC1, HNRNPC, STK26, BTBD7, PIM1, RWDD1, MYLK

Decreased expression (338):
DDX27, IFITM3, ZNF292, MYO5C, COL25A1, COPG2, PIP4K2A, CCDC66, SAFB, NDUFA7, PLCL2, LRP8, HERC1, XRCC5, TEAD1, ZDHHC7, TMEM223, OSBPL11, ITFG2, PRPF18, SH2B3, PYGB, ORC6, TRIP10, HLCS,
SMNDC1, PPM1H, ETNK1, CNPY3, SH3GL1, TECR, VTI1B, POLE2, ZNF346, HTATIP2, DPYSL3, SLC37A3, XPNPEP3, SEC24D, BEND7, DAXX, RREB1, SMURF1, TASOR, HLTF, KIF7, MYL6B, UQCRC1, CDC20, CDK2AP2,
INPPL1, PTPRJ, DPY19L1, ARHGAP19, NOL11, ZNF69, FAF2, ANKS1B, GOLGA2, NKAIN3, GGA3, DNM3, KPNB1, DNAJC24, LCORL, YEATS4, IFNLR1, TICRR, GSKIP, SH3GLB1, MAST2, NHERF1, USP10, WDR25, G6PC3,
MED9, HRAS, PLEKHH1, DGKB, CEP44, ZNF567, LIN54, THUMPD1, DHRS3, GINS2, FARSA, MIPOL1, BARD1, CEP57L1, DNHD1, FAR1, PPP1R10, PPP1R18, EMC10, CTH, GLUD1, CXXC5, RHOBTB1, PLIN3, VIPAS39,
SCCPDH, RRAGB, SMN2, ZBTB4, RAB4B, SOX3, MALL, MTMR2, EPHX2, TMEM39B, DNAJA3, WDPCP, TRMT5, LIMD1, LZTS2, RHD, STX2, STX5, TFRC, KCNIP1, FANCF, LEFTY1, CEP97, COX10, HAPLN3,
NDUFA1, ZNF580, CDR2, POLR1F, CHST10, RETREG1, AUP1, ABHD18, TRAPPC13, SMIM26, EPB41L4B, PWP2, SPRY2, FAM8A1, CWF19L1, CUEDC1, INTS15, PRR36, SLC60A2, SLC29A2, HSPBP1, KIAA0753, TWSG1, NIT2, FOXRED1,
THYN1, ZNF337, WASHC5, NADSYN1, TMBIM4, CDKN3, GDAP2, EMSY, JADE2, MAU2, TIMM44, THBS2, ARHGAP44, CPEB4, PNPLA6, TAF4, TIGAR, ZBTB20, ACSS2, POU2F2, POU3F1, CNTN4, GPR143, TCP10L, ACTN2,
SULF2, UBE2D1, PTPDC1, COA8, COMMD4, TRIP6, AS3MT, ANKRD9, MTNAP1, ASB7, ZNF514, ATP5MF, PGP, LUC7L2, CCT6A, AHCTF1, LAMTOR2, HACL1, WDR6, KRT18, RACK1, PSMD10, ATXN7L3, DCXR, LMTK2,
NBEAL1, ZNF562, PITPNA, OXCT1, ADH5, MYO10, CAMLG, RNGTT, NFRKB, TBC1D31, LYPD6, LIN7A, ZDBF2, JPH4, STAT1, SYF2, NAT10, POFUT3, PRKAR2B, EEIG2, NLGN1, GNL3L, STAG1, MAP7, ZDHHC17,
H2AC20, MPPED2, ARFGAP3, CSTF2T, TMEM192, MISFA, RGMA, CD46, STXBP4, ZNF20, MCRIP2, SNCA, MEX3C, GRAMD1C, NEMP1, TENT4B, CD47, GORAB, CREB3L1, LENG8, GRHPR, ELOVL7, TAFA5, CGAS, KLHL12,
RBMXL1, BRD8, ZNFX1, ACBD3, RNF19B, NHERF2, CMTM3, ZMYND11, PISD, ABHD3, FZD5, ARMCX1, NAT14, DCAKD, NTAN1, ATP2C1, ZNF621, GTF3C5, SLK, MYO19, DDA1, DNPH1, FXR2, TSPYL5, NEIL3,
NBN, FAM219B, SH3GLB2, MYADM, GPRIN2, CLDND1, DNAJC15, MRPS12, RDH13, CENPL, GRPEL2, SESTD1, MICALL1, DRG2, PDZD11, RAB26, ATXN3, FREM2, YKT6, LARS2, RASSF1, IRAK4, NAB1, ATP9A, PCLO,
CENPQ, WDR86, LPGAT1, NETO2, NDUFAF3, LRRC59, AASS, WIPI2, UBAC1, RAP1GDS1, GTF3C1, SURF6, FIP1L1, CKS1B, AVL9, OSBPL8, EHMT2, PTPRN2, SYN2, BCAP31, ARPC5, CIT, PNRC2, RABAC1, HARS1,
NDUFB2, RANBP2, ANAPC1, PARN, ATP5MC3, MRPS5, MRPL45, ERICH1, AGAP1, RNF4, SUPT5H, PAFAH1B1, COX5A
